Gene set: CB-36-QH71_1uM
Species: Homo sapiens
Database: Harmonizome dataset NIBR DRUG-seq U2OS MoA Box Gene Expression Profiles
Description: Dose=1uM, 2-[5-[(E)-4-(diethylamino)-4-oxobut-2-en-2-yl]-2-phenoxyphenoxy]acetic acid (Novartis, 10500172)
Link: https://pubchem.ncbi.nlm.nih.gov/compound/10500172
Set type: drug perturbation
Association: gene-drug perturbation associations by differential expression of gene following drug perturbation
Measurement: gene expression by RNA-seq

Increased expression (11):
PDIA4, TPI1, CSNK2B, SLC12A7, FKBP1A, FUOM, RPS16, VAPA, ATP5MC1, SF3B6, ABHD14B

Decreased expression (8):
- SPATA2 (spermatogenesis associated 2)
- CERS2 (ceramide synthase 2)
- FOXD1 (forkhead box D1)
- CHD1L (chromodomain helicase DNA binding protein 1 like)
- STMN1 (stathmin 1)
- ZNF480 (zinc finger protein 480)
- NME1-NME2 (NME1-NME2 readthrough)
- UQCRFS1 (ubiquinol-cytochrome c reductase, Rieske iron-sulfur polypeptide 1)
